Organism: Mus musculus (genes given as human orthologs)
Source: ChEA3 benchmark signatures
Content: genes that go up after a single transcription factor is knocked out, knocked down or overexpressed (GEO study)

Genes (229):
ADGRG1, ALDH3B2, ANO9, AP1M2, ARHGEF15, ARHGEF16, ARHGEF5, ATG14, ATP11A, ATP5MG, ATXN7L2, BCL6B, C1QL1, CAMKV, CBR3, CCN1, CD109, CD24, CDCP1, CEP43, CETN3, CHCHD4, CLDN7, CLIC1, CLIP3,
CLK3, CLK4, CMTR2, CPSF2, CRABP1, CRABP2, CTXN1, CYB5D2, DDX19B, DDX47, DERL3, DGAT2, DIS3L, DLG4, DMAC2, DNAAF3, DNAJC8, DOHH, DPPA3, DPYSL5, DYRK1B, EFNA5, ELAVL3, ELF3, ESRP1,
EVC, FAM185A, FAT2, FBXO36, FBXO38, FOS, FSD1, GABRP, GADD45G, GALNT3, GATM, GET3, GNGT2, GPAT2, GPHA2, GPN1, GPX2, GRAMD1A, GSTM3, GSTO1, H1-2, H19, H2AC6, ICA1, IDH1,
ISCA2, JMJD6, JUN, KCNK6, KRT18, KRTAP1-5, LAD1, LRATD2, LRIT2, LRRC41, LSM3, LUC7L3, LXN, LY6G6C, LYPD6, LYSET, MAP6, MAPK13, MBOAT1, MCOLN3, MEF2D, MEX3B, MIR340, MIR675, MIRLET7D,
MORF4L2, MOSPD3, MRPS18A, MRPS27, MTX1, MUC1, MUC3A, MYCL, NAA20, NES, NNAT, NR4A1, NT5C1A, PATJ, PCOLCE, PFDN1, PKP2, PLA2G4A, PLAC8, PLK5, POU2F3, PPP2R2C, PRKRA, PRR19, PRSS8,
PSORS1C2, PUS7L, QRSL1, RAB34, RAP2C, RASGRP1, RCC1L, RHD, RMRP, RNU12, RNY1, RNY3, RPL13A, RUNDC3A, RUSC1, S100A6, SCARNA17, SDF4, SEC14L4, SERPINE1, SFN, SH3RF2, SLC16A13, SLC50A1, SMAD3,
SMPDL3B, SMYD5, SNORA16A, SNORA24, SNORA2B, SNORA2C, SNORA31, SNORA33, SNORA3A, SNORA41, SNORA44, SNORA61, SNORA62, SNORA73A, SNORA73B, SNORA74A, SNORA7A, SNORD104, SNORD118, SNORD15A, SNORD15B, SNORD32A, SNORD33, SNORD35A, SNORD35B,
SNORD38A, SNORD47, SNORD49B, SNORD52, SNORD53, SNORD68, SNORD73B, SNORD87, SNX13, SPNS1, ST14, STX3, SUMF1, SUV39H1, SV2C, SYDE2, SYT11, TAF1A, TASOR2, TC2N, TES, TEX11, TGM1, THAP1, THBS3,
TLE6, TMC8, TMEM101, TMEM109, TMEM38B, TMEM54, TMPRSS13, TNFSF9, TNS4, TOMM40L, TRIM44, TRIT1, TRMT1, TSC1, TSLIG1, TTLL6, TUBB3, UNC119B, URM1, UTP20, VAMP8, VPS11, VPS50, WDR18, WNT7B,
ZDHHC23, ZDHHC8, ZRANB2, ZSWIM8

Experiment: YY1 KD MOUSE GSE31784 CREEDSID GENE 1333 UP
